OTX2 SILENCING HUMAN GSE22875 CREEDSID GENE 163 DOWN
Homo sapiens, ChEA3 benchmark signatures

Content: genes that go down after a single transcription factor is knocked out, knocked down or overexpressed (GEO study)

Genes (244):
MT-ND4, ZNF22, FTL, MPHOSPH6, ATP1B3, WFDC1, HSP90AB1, PHGDH, CFL1, RPL13, TRBV27, TSPO, TRIM28, ARL2, SESN2, DDX39A, RPSA, METTL5, VARS1, GARS1, POLR2E, SLC25A39, NOB1, PAICS, MT-CO3,
GET1, VAT1L, CD81, EIF3L, SHMT2, RPL23A, MIF, MYC, CDT1, GNPNAT1, PHB2, RPS7, CS, RPL41, PSMD3, TMA7, APEX1, TMEM132D-AS1, CHCHD2, SLC1A5, NACA, MRPL24, NUDT5, MRLN, ATP5F1C,
MT-ND2, MREG, OTX2, FUS, OGT, MT-CO2, CDK4, EIF2A, SLC3A2, CHN1, SPCS1, CEBPB, NIT2, PFN1, LBR, TPK1, LSM7, MXI1, EIF4EBP1, TOMM22, POLD2, RAB31, MT-ND3, CA12, LDHA,
RPL10A, PYCR1, NARS1, NME1, SNRPB, RPS13, SNHG16, CDC123, EMB, NDUFAB1, VAPA, SNRPD1, YARS1, ACTB, RPL9, DLEU1, DENND5A, PRDX4, TUFM, TOMM20, CTH, LYRM1, UQCRH, CYC1, MT-ATP6,
SLC7A5, RPS28, RPL8, PLEKHG4, MLF2, GDI2, RPL39, TUBG1, AARS1, GOT2, MRPL3, COTL1, PROM1, RPL27, MPLKIP, GUCA1B, BASP1, LINC00592, EEF1A1, RPL7A, RPS24, GCSHP5, OAZ1, PRSS21, RPL21,
SERPINF1, PPA1, HNRNPA1, NHP2, MDH1, SARS1, POU4F2, RPS17, MTIF2, PIGP, H2AZ1, RPS8, C1QBP, HMGB2, EIF4B, GNGT1, EIF2S2, MORF4L1, MTHFD2, MZT2B, WBP11, CUTA, MARS1, LAMTOR5, DCAF6,
MCM7, MTHFD1, RPL32, RPL11, MZT2A, DDX1, PABPC1, SYPL1, ETFA, IMPDH2, RPL35, TUBB, RPL22L1, MRPL48, RPS27A, RPS3A, CBS, FHL1, DHRS11, GSTP1, PPP1CA, ABHD14A, PABPC3, YBX1, PSAT1,
KARS1, NME1-NME2, SLC25A6, EEF2, RPS4X, CIAO2B, RSL24D1, GABARAPL2, TUBB4B, SNHG19, RPS18, GYG1, SPOCK1, RPL30, COX4I1, ASS1, H3P6, RPL36, SLC7A11, MRPL37, ACTG1, RUVBL1, PROCR, COMMD3, INHBE,
MAGEB2, APRT, MT-CO1, RPS3, SNRPA, UTP4, CCDC86, HPDL, HMGN2, SF3B6, CMTR1, RPL17, RPL5, CSNK2B, RPL7L1, SNORD104, PLK1, ILF2, MARCKSL1, BCAT1, XPOT, EIF3CL, NONO, AKR1B1, HDHD5,
HERPUD1, EIF1, ASNS, BTF3, HNRNPA2B1, HLTF, MAGEA12, IARS1, ATF4, PRPS1, HSBP1, RPLP1, XAGE1B, NDUFAF2, MCM2, CHRNA9, ENO1, PAGE1, RPL34
